Organism: Homo sapiens
Source: Enrichr library RNAseq Automatic GEO Signatures Human
Set type: genes differentially expressed between conditions of a GEO RNA-seq study

Up-regulated or higher (250):
ANOS1, PRKACB, FRMD6, CA5B, SPINT1, ZNF532, SERINC3, NECTIN2, TACC1, MBOAT2, S100A10, TNFSF10, GPNMB, PRSS8, SATB1, RBMS1, NUDT4, MAGED2, PLEKHF2, MYO1B, GRM4, CERT1, KDM6B, CREB3L1, GNS,
CAB39, CEACAM6, SH3RF1, TNFRSF19, TMEM86A, ATP2A3, QSOX1, MAGED1, IGFBP3, NEU1, NHSL2, TP53INP1, ENC1, SYT1, CDKL5, SOCS2, CLCA2, NUDT8, TMC5, GATA3, ARHGAP6, TP53INP2, IER3, MISP, BCL3,
LRP10, COL1A1, HID1, PCTP, TRERF1, TEP1, TSC22D3, TBX3, MARCKS, MME, ACSL3, CPEB4, PRR15, SLC16A5, NAMPT, BAMBI, LGALS8, CAPNS1, DEGS1, SERINC2, FOXA1, PLK2, ITGA3, RAB27B, ATP2C2,
RHOC, OBSL1, LRRN1, DDR1, SMPD1, NDRG1, KIF13B, S1PR3, ATP9A, PSCA, PINK1, UNC13D, TOX3, TMPRSS2, GABRE, KLF13, SECISBP2L, LIMA1, GTF3C1, TRIM24, SLC22A23, JUP, ZBTB10, CCNG2, SDCBP,
TRIB1, MXD4, SNX9, PTK6, KIAA0513, MGLL, ABCC3, VMP1, SYNRG, ENPP1, BTG2, YPEL2, NCOA3, RIPOR3, SLC7A8, ZNF467, COLEC12, ACKR3, ADAM10, ERBB4, BASP1, TMBIM1, ST3GAL1, TSPAN15, ERBB2,
ARHGAP29, STS, ITGB4, KRT7, CTSA, IRF2BPL, PIK3IP1, PBXIP1, RNF19A, CTSL, NHSL3, PLXNA4, TMEM45B, MED23, ARHGAP18, SLC9A1, PLXNB2, VTCN1, SACK1B, MUC1, UBE2QL1, DUSP4, H1-0, HBP1, TSPAN1,
SLC2A10, CADM1, ZBTB7C, KIFC3, NAPA, C9orf152, SNPH, BCAM, SHISA2, KLF9, MYCL, TRIB2, CAPN1, GPRC5A, HES1, INPP5J, INHBB, MVP, LAMB2, CRYM, CX3CL1, LRATD2, CBLN2, PSD4, ANTXR2,
SYTL2, PPP2R5B, EMP1, SERPINI1, FUT8, CAMK2N1, BCAS1, DDIT4, CGNL1, FAM110C, PPFIBP2, C1orf115, ATXN1, PNKD, CDH2, CALCOCO1, ORMDL3, ITGB6, LPIN2, KIAA1217, SRCIN1, PITPNM1, MIA3, STXBP5L, LRATD1,
MYO18A, ELF3, CORO1B, BCL9L, KCNJ13, ABHD4, ABCA4, NEDD4L, WDR26, CLSTN2, CLDN4, WASHC2A, SLIT1, EFNA1, SLC12A2, SH2D4A, CD164, ZNF217, CHD3, CACFD1, PTPN12, CDK19, SAT1, LIN7A, NXPH1,
IDH1, ALCAM, ATP8B2, PKIA, CBX6, UAP1L1, SLC2A13, ABCC5, MXRA5, TRIL, FLOT1, INSIG2, MINDY2, ST3GAL4, GRB7, RAP1GAP, ACSL1, SLITRK6, PXN, TMEM150C, TLE3, TBX2, IL1R1, TGFBR2, DNAJB5

Down-regulated or lower (250):
ABCE1, ADCY9, ADD3, ADGRB2, ADISSP, AFF3, AGPAT5, AKAP1, AMFR, AREG, ARHGEF26, ARSJ, ATAD2, ATP13A3, ATP5MC1, BRCA1, BRINP2, BRIX1, C19orf48P, C1orf226, C1QBP, C1QTNF6, C5AR2, C6orf141, CA12,
CAP2, CARD19, CBX3, CCDC86, CCNB1IP1, CCT5, CCT6A, CD44, CDC6, CDCA5, CDCA7, CENPU, CISH, COL12A1, CSE1L, CT62, CTPS1, CTSD, CXCL12, DDIAS, DDX21, DEPTOR, DHRS2, DKC1, DNPH1,
DTL, DUT, ECE1, EGLN2, EIF1AX, EIF4A1, EIF5A, ELOVL5, EPS15L1, ETNK2, EXOSC2, FAM111B, FBL, FEN1, FGD3, FGFRL1, FKBP4, FMN1, FOSL2, GART, GATA4, GCA, GFRA1, GNL3, GPR68,
GREB1, GRIK3, HERC6, HSP90AB1, HSPA9, HSPB8, HSPD1, IARS1, IGF1R, IGFBP4, IMP4, IMPDH2, INSYN1, IPO4, IPO5, IRS1, ITPK1, KCNK15, KCNK5, KLF10, KLK12, KRT15, LAPTM4B, LARGE1, LMX1B,
LOXL4, MAN1A1, MAT1A, MCM10, MCM2, MCM3, MCM4, MCM5, MCM6, MCM7, MED13L, MERTK, MGP, MPPED2, MREG, MRPL16, MSX2, MTHFD1, MTHFD2, MYB, MYBBP1A, MYBL1, MYC, MYO19, MYOF,
NME1, NME2, NOLC1, NOP16, NOP2, NOP56, NOP58, NOS1AP, NPM1, NPY1R, NUCLEOLIN, NXPH3, OLFM1, PA2G4, PAICS, PALLD, PCNA, PDCD6, PDLIM3, PEG10, PGR, PHB1, PIGW, PITPNM2, PKIB,
PMAIP1, PNP, PODXL, POLD2, PPAT, PPIF, PPM1K, PPRC1, PRAG1, PREX1, PRKDC, PRLR, PRSS23, PSAT1, PTGES, PTP4A1, PTP4A2, PTRH2, PUS1, PUS7, PYCR1, RAB30, RAD51C, RAN, RANBP1,
RAPGEFL1, RARA, RHOBTB1, RIMS4, RNF223, RPL12, RPL19, RPL23A, RPL29, RPL32, RPL36A, RPL37, RPL7A, RPL8, RPLP0, RPS2, RPS2P5, RPS5, RPSA, RRS1, RSL1D1, RUNX1, SEMA5A, SGK3, SIAH2,
SLC22A5, SLC29A1, SLC2A1, SLC40A1, SLC5A8, SLC6A14, SLC7A1, SLC7A2, SLC7A5, SMS, SRM, STARD10, STARD13, STC2, SUSD3, SYT12, TCN1, TEX14, TFF1, TFF3, TFRC, THBS1, THSD4, TIAM1, TIPARP,
TMA16, TMEM229B, TMEM64, TMPRSS3, TNC, TONSL, TPBG, TPD52L1, TRAP1, TRIP13, TSKU, TTC7A, TTF2, TYMS, UBE2T, UBQLN4, UCK2, UHRF1, UNG, UTP20, WDR3, WDR43, XPOT, ZBTB40, ZNF703

Gene set: Alpha Xpo1 Prevent Remodel GSE112883 2
Study: GSE112883
